Genes Down-Regulated In Friedreich Ataxia Markers In Blood Of Asymptomatic Genetic Carriers GSE30933
Mus musculus, Enrichr library HDSigDB Mouse 2021

Study: GSE30933
Set type: gene signatures collected for Huntington's disease research
Resource: https://www.hdinhd.org/

Genes (243):
Gmnn, Golt1b, Eef1e1, Tapt1, Fli1, Ganab, Pkn2, Dlat, Prkra, Dnajc28, Dcaf13, Cdc45, Kif20a, Impa1, Msmo1, Tuba4a, Taf15, Rpl27a, Ckap2l, Rad54l, Togaram1, Vps50, Aspm, Tdrd1, Ttk,
Pbk, Kif15, Txndc9, Ube2c, Trappc10, Rasgrp1, Dtl, Gbp7, Cenpf, Mki67, Tpx2, Meox1, Dennd6a, Tmem200a, Cdkn3, Sub1, Eif5a2, Uqcrh, Chek1, Ube2t, Phtf2, Ccna2, Hat1, Dpp4, Smc4,
Zbtb44, Vcf1, Slc1a5, Trmt10c, Polq, Recql, Ints2, Sapcd2, Haus2, Stat1, Fyttd1, Dctn4, Kif2c, Abce1, Hsph1, Cdca2, Neto2, Trim44, Atg14, Bub1b, Dlgap5, Cdk1, Yes1, Nxt2, Slain1,
Ccnd2, Ado, Ica1, Sgpp1, Cdt1, Spc25, Septin7, Snx16, Mcm8, Stard3nl, Etfdh, Tyms, Mfsd11, Cyld, Top2a, Slamf1, Osbpl8, Rnf213, Slc5a8, Farsb, Tfrc, Trip13, Kdm3a, Sfxn1, Parpbp,
Mcm4, Nek1, Agpat5, Exosc3, Hjurp, Slc25a51, Chd7, Hipk2, Paics, Usp49, Ptges3, Suz12, Plk1, Gtf3c6, Slc25a46, Srsf11, Mtmr6, Fam162a, Itm2a, Myb, Psmd11, Pcna, Msh6, Dctpp1, Mrpl11,
Gfi1, Mcts1, Syne2, Wsb2, Snap23, Ldlr, Rnaseh2b, Nfix, Exo1, Fcho2, Chd1, Uhrf1, Rplp1rt, Capza1, Idi1-ps1, Stip1, Orc1, Prc1, Smim12, Cdk12, Ppp1cc, Dscc1, Laptm4b, Strap, Rcc1,
Pole3, Gbp5, Rbm7, Heca, Rab33b, Ptma, Cenpe, Sbds, Cenpm, Il17rb, Maf, Ier3ip1, Map4k5, Nap1l1, Galnt13, Aurkb, Ezh2, Ceacam2, Ppp4r3b, Kpna2, Stil, Hmmr, Mak16, Ncapg, Msto1,
Yeats4, Gbp11, Ccnd1, Yrdc, Cep55, H2ax, Armc1, Btaf1, Septin11, Hacd4, Ndfip2, Ociad2, Pno1, Abhd17b, Kif14, Pip4k2b, Sumo3, Nipa1, Ergic2, Lmod3, Ercc6l, Mtrr, Fut8, Bub1, Hsd17b7,
Tmem236, Yipf5, Cdk6, Uba6, Alpi, Ndufb9, Rrn3, Asf1b, Nab1, Gbp2b, Ccnb2, Melk, Magt1, Cenpa, Cd164, Sfpq, Cdca5, Galnt1, Tlr1, Cltc, Actr3, Cct3, Cdca7, Patj, Spin4,
Ptpn7, Ift25, Trnt1, Slc27a2, Oip5, Usp14, Bloc1s5, Fam98a, Hspa4, Mal, Scyl3, Utp3, Rev3l, Ctnnal1, Nusap1, Il2ra, Cdc25a, Hdac4
